Prestwick-967-2925
Homo sapiens, Harmonizome dataset CMAP Signatures of Differentially Expressed Genes for Small Molecules

Set type: small molecule perturbation
Association: gene-small molecule associations by differential expression of gene following small molecule perturbation
Measurement: gene expression by microarray

Increased expression (99):
ABTB2, ADA2, ADCK2, APBB2, ARFGEF2, B3GAT1, C6orf47, CA8, CACNB1, CAMK4, CDC14B, CLCN4, CNOT4, CNR2, CTNNA1, CYP2D6, DHX34, DLGAP4, DMC1, DOCK6, DSPP, E2F1, EGR4, EHD1, FAM163A,
FARP2, FCAR, FCHO1, FLT4, FLVCR2, FSTL3, FZR1, GAD2, GLI3, GNRH1, GRIK5, GSK3A, HDAC11, HDAC6, HLA-DMB, HNF1B, IGLL1, IL2RB, ITIH3, KCNH2, KLK2, KRIT1, KRT81, LAMB3, LDLR,
LILRB3, LRRC15, MAL, MC1R, MED25, MET, MLLT10, MLXIP, MRPL20, MRPS18C, NNAT, NOX4, OGFR, PAPSS2, PFKFB4, PPP1R14D, PTPN11, RASL11B, RGS5, RPH3A, RPL37A, RRBP1, RUBCNL, RUNX1, SAMD4A,
SHANK1, SLC11A1, SMURF1, SORBS3, SRRM2, ST3GAL2, STYK1, SULT4A1, TBCD, TBX2, TFAP2A, TGFB1, TIMELESS, TM4SF20, TNFSF4, TSC22D2, TSKS, TSPAN9, VAV2, VDAC3, VPS50, ZFPL1, ZNF688, ZNF747

Decreased expression (98):
AAR2 ACADS ACP3 ANO10 APOL6 ARFGAP1 ASPSCR1 ATF6 BAP1 BIRC3 C11orf21 C5 CBY1 CDIPT DENND2D DGAT1 DHRS9 DNAJB2 DNMBP DTWD1 EEF2KMT EGR2 EGR3 EMSY ERAP2
FAM3C FANCF FBXL6 FES GCH1 GK3 GMEB1 GUSBP3 HDHD3 HERC6 HOXA1 HOXA5 HYAL3 ID3 INF2 INHBE IP6K1 ISOC2 ITPA ITPRID2 KANSL1L KCNA3 KCNK5 KCNMB3 KPTN
LIMD2 LOC157562 LRRK1 MICAL3 MINDY3 MIR22HG MRPL28 MYH15 NDUFAF7 NT5M PARPBP PITX2 PLEKHA5 PPP4R3B PSKH1 PTH2R PWAR5 PYGB RGS19 RNF31 RPAP1 SAMD9 SCAI SERGEF SGTA
SKI SLC15A3 SLC38A12 SLC9A1 SMG1 SMPDL3A SMUG1 SNHG20 SOCS6 THAP10 TNNT1 TRMT2A TROAP TTF2 UPP1 VCPKMT ZMAT3 ZNF250 ZNF254 ZNF280D ZNF665 ZNF667 ZNF804A
